CPC004 HEPG2 6H-ag 957-10.0
Homo sapiens, Enrichr library LINCS L1000 Chem Pert

Set type: genes differentially expressed after treatment with a drug or compound
Resource: https://clue.io/

Up-regulated or higher (57):
- AAGAB (alpha and gamma adaptin binding protein)
- AASS (aminoadipate-semialdehyde synthase)
- ABCA1 (ATP binding cassette subfamily A member 1)
- ADH5 (alcohol dehydrogenase 5 (class III), chi polypeptide)
- ADRA1A (adrenoceptor alpha 1A)
- ALDOB (aldolase, fructose-bisphosphate B)
- AMZ2 (archaelysin family metallopeptidase 2)
- ANKRA2 (ankyrin repeat family A member 2)
- ANKRD12 (ankyrin repeat domain 12)
- ANP32A (acidic nuclear phosphoprotein 32 family member A)
- APBB2 (amyloid beta precursor protein binding family B member 2)
- ARF6 (ARF GTPase 6)
- ARHGAP28 (Rho GTPase activating protein 28)
- ASB4 (ankyrin repeat and SOCS box containing 4)
- ASPN (asporin)
- ATN1 (atrophin 1)
- BBS4 (Bardet-Biedl syndrome 4)
- BNC2 (basonuclin zinc finger protein 2)
- C1QA (complement C1q A chain)
- CACFD1 (calcium channel flower domain containing 1)
- CASKIN2 (CASK interacting protein 2)
- CD33 (CD33 molecule)
- CD81 (CD81 molecule)
- CD86 (CD86 molecule)
- CDHR1 (cadherin related family member 1)
- CELF3 (CUGBP Elav-like family member 3)
- CLN3 (CLN3 lysosomal/endosomal transmembrane protein, battenin)
- CRAT (carnitine O-acetyltransferase)
- CYLD (CYLD lysine 63 deubiquitinase)
- DICER1 (dicer 1, ribonuclease III)
- DTNA (dystrobrevin alpha)
- EDA (ectodysplasin A)
- EIF6 (eukaryotic translation initiation factor 6)
- EP300 (EP300 lysine acetyltransferase)
- ERGIC3 (ERGIC and golgi 3)
- ERLIN1 (ER lipid raft associated 1)
- ESR1 (estrogen receptor 1)
- GAS2 (growth arrest specific 2)
- GNAS (GNAS complex locus)
- HADHA (hydroxyacyl-CoA dehydrogenase trifunctional multienzyme complex subunit alpha)
- HAVCR1 (hepatitis A virus cellular receptor 1)
- HEMK1 (HemK methyltransferase 1, mitochondrial release factors N(5)-glutamine)
- HLF (HLF transcription factor, PAR bZIP family member)
- HLTF (helicase like transcription factor)
- IFNA2 (interferon alpha 2)
- IFT122 (intraflagellar transport 122)
- IL16 (interleukin 16)
- LHPP (phospholysine phosphohistidine inorganic pyrophosphate phosphatase)
- LOXL1 (lysyl oxidase like 1)
- PSMA7 (proteasome 20S subunit alpha 7)
- PTK2B (protein tyrosine kinase 2 beta)
- SMC1A (structural maintenance of chromosomes 1A)
- SYNGR3 (synaptogyrin 3)
- TANK (TRAF family member associated NFKB activator)
- TBC1D1 (TBC1 domain family member 1)
- ZWINT (ZW10 interacting kinetochore protein)
- ZXDB (zinc finger X-linked duplicated B)

Down-regulated or lower (46):
CLPP ZSCAN2 FYN ADAM28 FAM53B CCDC40 ACSBG1 KRT31 CHD7 CACNA1I LAMP1 GCAT RAB27A H2BC8 ZSCAN18 LINC01565 SESN1 TOP2A DRD1 ABCG1 CPSF7 ATP5PD DICER1 FUT9 CCDC33
NAV2 IGFBP1 IGFBP2 ASAP3 ALDH3A2 DHRS2 ARTN PDIA6 SATB1 NRP1 TFDP1 ATP6V0A4 LHFPL6 BCKDHB TRIB3 CRYZ DCP1A CBLB ASGR2 PDLIM1 EFCAB14
